Porcine filtered cis acting eqtls, PMC5811030 (Table1)
Homo sapiens, Enrichr library Table Mining of CRISPR Studies

Study: PMC5811030
Set type: hits from tables of published CRISPR screens

Genes (12):
- ACADSB (acyl-CoA dehydrogenase short/branched chain)
- ARMC7 (armadillo repeat containing 7)
- ATP13A3 (ATPase 13A3)
- BAIAP2 (BAR/IMD domain containing adaptor protein 2)
- BUB3 (BUB3 mitotic checkpoint protein)
- GASK1A (golgi associated kinase 1A)
- GSTA4 (glutathione S-transferase alpha 4)
- HEXD (hexosaminidase D)
- LSG1 (large 60S subunit nuclear export GTPase 1)
- TEN1 (TEN1 subunit of CST complex)
- UROS (uroporphyrinogen III synthase)
- ZNF662 (zinc finger protein 662)
